Organism: Homo sapiens
Source: Enrichr library LINCS L1000 Chem Pert
Set type: genes differentially expressed after treatment with a drug or compound
Resource: https://clue.io/

Up-regulated or higher (22):
- AP1S1 (adaptor related protein complex 1 subunit sigma 1)
- ATP5F1D (ATP synthase F1 subunit delta)
- CACNA1I (calcium voltage-gated channel subunit alpha1 I)
- CHIC2 (cysteine rich hydrophobic domain 2)
- DTNA (dystrobrevin alpha)
- GJD2 (gap junction protein delta 2)
- GNAT1 (G protein subunit alpha transducin 1)
- HACL2 (2-hydroxyacyl-CoA lyase 2)
- HAVCR1 (hepatitis A virus cellular receptor 1)
- HMGA2 (high mobility group AT-hook 2)
- KLK13 (kallikrein related peptidase 13)
- LEPR (leptin receptor)
- LHX1 (LIM homeobox 1)
- MFNG (MFNG O-fucosylpeptide 3-beta-N-acetylglucosaminyltransferase)
- NPAS2 (neuronal PAS domain protein 2)
- NUP188 (nucleoporin 188)
- PPID (peptidylprolyl isomerase D)
- PTPN13 (protein tyrosine phosphatase non-receptor type 13)
- RABEPK (Rab9 effector protein with kelch motifs)
- TMEM161A (transmembrane protein 161A)
- USP7 (ubiquitin specific peptidase 7)
- ZFAND5 (zinc finger AN1-type containing 5)

Down-regulated or lower (14):
APOC4, APOOL, ATRX, CALM1, CANX, CLCA2, CPNE6, CYP1A1, DDX19A, ELOC, EPB41L2, IKBKB, IKBKE, PIK3CA

Gene set: CPC013 ASC 24H-1391-0741-10.0
